Organism: Homo sapiens
Source: Enrichr library LINCS L1000 Chem Pert
Set type: genes differentially expressed after treatment with a drug or compound
Resource: https://clue.io/

Up-regulated or higher (8):
- ARID3B (AT-rich interaction domain 3B)
- ARIH1 (ariadne RBR E3 ubiquitin protein ligase 1)
- C1orf54 (chromosome 1 open reading frame 54)
- CCL5 (C-C motif chemokine ligand 5)
- DNAI2 (dynein axonemal intermediate chain 2)
- DTNA (dystrobrevin alpha)
- KHDC1L (KH domain containing 1 like)
- TBPL1 (TATA-box binding protein like 1)

Down-regulated or lower (17):
ZNF329, RPAP1, CALM3, BTD, PCLAF, KCND3, NOC2L, HNRNPL, B4GALT4, CILP, BTBD7, ACSBG1, METTL4, BLOC1S1, SLC27A3, ABHD4, ITGB5

Gene list: CPC005 VCAP 24H-ritodrine hydrochloride-10.0
